Organism: Rattus norvegicus
Source: Enrichr library Drug Perturbations from GEO 2014
Set type: genes differentially expressed after treatment with a drug or compound
Resource: http://www.ncbi.nlm.nih.gov/geo/

Up-regulated or higher (187):
BM384301 Dad1 Klf9 Errfi1 Igf1 Herpud1 Gpx1 Chac1 Cox5b Ndufa1 Pnlip Pnliprp2 Rtn3 Acadsb Cd164 Map1lc3a Slc38a2 Uqcr10 Plekhg2 Hexa BF283990 Jun Serpini2 Gnmt Akr1e2
BE113157 Slc25a45 Nfkbia Ptf1a Ddit4 Sin3b Laptm4b Akt1 Cystm1 Ssr4 Egr1 Hspd1 Clps Ppcdc Polr2l Rpl23 Cpe Smim14 Snrpd2 Myrf Rgs9 Hspa1a Podn Cmbl Nppa
LOC100360507 Romo1 Hspa1b Serpinf1 Hsp90aa1 Fam111a Serf2 Nucb2 1375268_AT Lpl Tram1 Lurap1l Atp5mk mt-Co1 BF413676 Ciao1 Coxfa4 Slc8a3 1371776_AT Ctrc Cox6b1 AW524563 Larp1 Ndufc1 Uqcrq
Spink1 Hbb-b1 Oaz1 Cbs Litaf Sec61g Ndufb5 Slc11a2 Abcd1 Dnajc3 Dynll1 Svip Stip1 Rpl9 Klf15 Suclg2 H2az1 Sar1a Krtcap2 Ctrb1 Tmbim6 Ndufs5 Creld2 Ybx1 Pecr
Spint2 Nudt4 Ptp4a1 Acat1 Hbb-bt Mgat4a Trim35 Pdia6 Rpl27a Smco4 Ctrl BF402633 Btg1 Cth Tecr Retreg1 Uncx LOC100363838 Vkorc1 Hspb1 Reep5 Ogg1 Cuzd1 Txn1 Card19
Rps26 Rpl8 Enpp3 Dnajb1 Erlec1 BG380633 Rnaset2 Tgoln2 Aldh1l1 Tmem97 Sdf2l1 AA945183 Selenok Dpep1 Psat1 Bsg mt-Co2 Tmem147 Atp5if1 Zfp36 AI008646 Mat1a Ins2 Sv2b Hba-a2
Atp5mc1 Pim3 Ly6e Ubb AI169620 Pcca Tm9sf2 Rpn2 BE108670 Selenop Rbm39 Snhg11 BF563716 Evi5l Pnliprp1 Ptprn2 Hint1 Gp2 Odc1 Sap30 BE108174 Zfp36l1 Mrps21 Tra2b Hsph1
Dbi Hbbl1 Klk1 Ftl1 Cdc50a Prss2 BG372455 BE106598 Dda1 Snx3 Rps12 Rps16

Down-regulated or lower (338):
AA848821, AA891161, AA891207, AA962944, Acaa1b, Acy1, Adss2, Ahcy, AI104258, AI171802, AI176839, AI237685, AI710284, Akr1a1, Amy1, Amy2a3, Ang, Anp32b, Ap2m1, Ap3d1, Aph1b, App, Aqp8, Arcn1, Arfgap2,
Arfgap3, Ash2l, Atf4, Atic, Atp5f1b, Atp5mc3, Atp5pb, B2m, Bckdhb, Bckdk, BE095847, BE108354, BE116383, Bet1, BF282304, BG374451, BG381414, Bhlhe41, BI275929, BI284393, BI285979, BI289459, BI303073, BM383122, BM386808,
BM388843, Bok, Btf3, Cables1, Cckar, Cct4, Cd63, Cd74, Cdk2ap2, Cela1, Chchd10, Chpf, Cilk1, Cks1b, Clic1, Clta, Cmas, Col3a1, Cops2, Cpb1, Creg1, Cry2, Cst3, Ctnna1, Ctnnb1,
Ctsb, Cwc15, Dbp, Ddt, Ddx5, Dnajb9, Dohh, Dsp, Dstn, Dtnb, Ech1, Edc4, Edem2, Eef1b2, Eef1d, Eef2, Eif1, Eif2ak3, Eif2s2, Eif3a, Eif3d, Eif3e, Eif3h, Eif3j, Eif3m,
Eif4a1, Eif4a2, Eif4ebp3, Eif4g2, Eif4h, Epcam, F8a1, Fam120a, Fam234a, Fau, Fem1a, Fgfrl1, Foxa2, Fus, Fut1, Tbrg1, Gabarap, Gde1, Gdi2, Ggh, Ggt1, Glrx3, Gls2, Glud1, Glul,
Gnai3, Gnas, Gnb2, Gnpnat1, Gpt, Grsf1, Gsn, Gstp1, Gstt2, Gyg1, H1f0, H3f3b, Hdlbp, Hid1, Hmgb1-ps33, Hnrnpu, Hsp90b1, Hspa5, Hyou1, Ifrd1, Ins1, Ip6k1, Irak1, Itgb4, Kalrn,
Kdelr2, Krt18, Krt8, Lbh, Lcmt1, Lmo4, Lmtk2, Eef1a1l1, LOC100360501, Rps18l5, Ctdsp2, LOC100365443, LOC257642, Rps2-ps42, Man1b1, Manf, Miga2, Mlycd, Mob1a, Mrfap1, Mrpl9, Mrps18b, mt-Cytb, mt-Nd2, mt-Nd3,
Mt2, Mtarc2, Muc1, Myl12a, Naca, Nat8b, Ncln, NM_023092, Nono, Nop53, Npm1, Nucleolin, Ocln, Otud5, P2rx4, P4hb, Nupr1, Pabpc4, Pah, Pcbp2, Pck2, Pdcd4, Pdia2, Pelo, Per2,
Pink1, Pkn1, Pla2g1b, Plekhj1, Polr1d, Por, Ppia, Prdx4, Prkar1b, Prpf19, Prss1, Psmb5, Ptger3, Ptma, Ptp4a3, Ptprf, Rab3d, Rack1, Rcc2, Rcl1, Reg3a, Rexo2, Rab5if, Qars1, Rhbdf1,
Rheb, Rnase4, Rnf181, Rpl10, Rpl10a, Rpl11, Rpl12, Rpl13a, Rpl14, Rpl15, Rpl17, Rpl18, Rpl18a, Rpl19, Rpl22, Rpl26, Rpl3, Rpl31, Rpl34, Rpl35, Rpl36a, Rpl36al1, Rpl37, Rpl4, Rpl41,
Rpl5, Rpl6, Rpl7, Rpn1, Rps11, Rps14, Rps15a, Rps17, Rps19, Rps27, Rps27a, Rps29, Rps3, Rps4x, Rps6, Rps8, Rps9, Rpsa, Rrbp1, Saraf, Sec11c, Sec23b, Sec61a1, Sel1l, Selenbp1,
Serbp1, Serpinb1a, Serpinb6a, Sertad2, Sgsm3, Sh3bp1, Sidt2, Slc25a3, Slc25a5, Slc30a2, Slc37a4, Slc38a5, Slc39a7, Smim20, Sod1, Son, Spcs3, SPINK3, Sppl3, Sqor, Sqstm1, Srp68, Srp72, Srpra, Srsf2,
Srsf5, Ssr3, Strap, Stx5, Sycn, Tagln2, Tcf25, Tff2, Tmed3, Tmem109, Tmem259, Tmsb4x, Tpt1, Trabd, Trim28, Trpc4ap, Tsc22d1, Tspan4, Tst, Txnip, Txnl1, U2af2, Uba5, Uba52, Ubxn1,
Ubxn4, Ugt1a5, Uqcrc1, Vdac1, Vdac2, Wbp1l, Wdtc1, Wnk2, Xbp1, Xdh, Yipf5, Ypel5, Zfand6

Gene set: ethanol rattus norvegicus gpl341 gds2107 chdir
Study: GDS2107
